Gene list: hexetidine-3318
Species: Homo sapiens
Database: Harmonizome dataset CMAP Signatures of Differentially Expressed Genes for Small Molecules
Set type: small molecule perturbation
Association: gene-small molecule associations by differential expression of gene following small molecule perturbation
Measurement: gene expression by microarray

Increased expression (99):
KLF4, ZER1, NR4A2, IL1B, VEGFA, ZNF862, CHST2, CADM3, EGR2, KLF2, MAFF, PIK3IP1, ALDH5A1, GPR137, EGFL7, MT1X, MRTFA, BIRC3, AREG, EFNA1, PPIL2, ARHGAP44, PPP1R15A, BIN1, EGR1,
IRS2, SLC30A1, EGR4, CHAC1, SAT1, GEM, ACTN1, JUND, CGA, ADAP1, BMP1, NR4A1, MYL4, MT1F, DNAJC28, SOX9, ITGAM, INHBE, ATF3, TBXA2R, DDIT4, DNALI1, SLC7A11, CEACAM3, RELB,
KIAA0319L, MT1E, TNFRSF21, DNAJB9, GPR87, JUN, NBL1, AKAP7, LYPD1, DUSP1, PMAIP1, DUSP10, FOS, GADD45A, H2BC11, NR4A3, PCSK6, MT1H, ISG20, SMAD3, TMLHE, OBSL1, BHLHE40, PHLDA1, KLF6,
H3C2, SRCAP, MT2A, N4BP3, IFIT1, EGFR, DDIT3, IER2, KLHL24, ARTN, TNFAIP3, SRSF7, DUSP4, ARC, TOR4A, WDTC1, PIGN, MT1HL1, HPX, ETS2, HBEGF, N4BP2L2, DLX2, MT1G

Decreased expression (98):
A4GALT, ABCA12, ACTL8, AGMAT, AHNAK2, ALPK1, ANKRD2, ARHGEF38, C11orf21, C3, C8orf44, CBLIF, CTSF, DMTN, DNAAF11, DTX2, EIF2S3, EML4, ERCC4, FAM86C1P, FBXL7, FBXW7, GEMIN8, HAUS2, HERC6,
HOXC5, IFI6, IFT140, KBTBD11, KCNN2, KDM5C, KLHL27, LIME1, LIN7B, LINC00339, LOC390998, LTC4S, LZTS3, MAB21L4, MAGI1, MBNL3, MED18, MGC12488, MRPL44, NOCT, NPIPB15, NRSN2, OR7E47P, OTUB2, PACS1,
PCDHA6, PCF11, PDIA3, PGGHG, PHACTR4, PLEKHA2, PLEKHO2, PMEL, POLR1HASP, PREX2, PTCD2, RAB3A, RHPN1-AS1, RLN1, RNF122, RNF39, RNPEPL1, RUSC2, SAYSD1, SCD5, SDC3, SH2D4A, SIX1, SLC16A6, SLC4A8,
SLN, SND1-IT1, SPACA9, SPON2, SRD5A3, STAG3L1, SUZ12P1, SYCP2, TAOK1, TEP1, TSPAN14, TTLL1, UBQLN4, USP18, USP27X, VGF, VPS35L, XRCC2, ZFP37, ZNF219, ZNF350, ZNF532, ZNF652
